Set: MRGPRD knockdown 96h HEPG2
Species: Homo sapiens
Database: Enrichr library L1000 Kinase and GPCR Perturbations
Set type: genes differentially expressed after knockdown, knockout, mutation or overexpression of the named gene
Resource: https://clue.io/

Up-regulated or higher (300):
A4GNT, ABCC6, ABHD14A, ACAD10, ACADSB, ACOXL, ACP1, ACSM5, ACTB, ACTR8, ADCY2, ADRA1A, ADRB1, AGBL2, AGPAT3, ALDH7A1, ALPL, AMELX, APIP, APOE, ARHGAP26, ARHGAP4, ARHGEF15, ASCC2, ASCL2,
ATF7IP2, ATG14, ATG7, B4GALT7, B9D1, BAG5, BAIAP3, BAZ1B, BCKDHA, BEX1, BFAR, BNIP1, BRD7, BTG2, C11orf71, CACNA1H, CACNG5, CAPN10, CASS4, CAT, CBLB, CBX4, CCDC33, CCHCR1, CCT6B,
CCT8, CD1D, CDC37, CDC45, CDK16, CENPI, CEP43, CFI, CFP, CFTR, CIDEB, CIITA, CILK1, CLCA3P, CNGB1, CNTNAP3B, COL4A4, COPE, COQ7, CPLANE2, CPNE1, CREG1, CRELD1, CRELD2, CYP19A1,
CYP7A1, DCAKD, DDOST, DDR1-DT, DHRS12, DHX16, DHX58, DLGAP1, DNAI1, DNAI4, DNAJC8, DOC2B, DRG1, DVL2, EEF1A1, EEF1G, EFCAB11, EFNB3, EHF, ELOA, EN2, ENPP1, EPB41L2, ERCC2, F2RL2,
F7, FAM153A, FAM204A, FAM224A, FAM76A, FBXO38, FBXW11, FGD1, FLJ13224, FLT1, FN3K, G3BP1, G6PC1, GADD45A, GATB, GNG13, GOT1, GPX3, GRM2, GSTA3, GTPBP1, H2AZ2, H3-4, H4C7, HAAO,
HAO2, HARS1, HCK, HCRTR1, HES1, HIRA, HLA-DOA, HOXA5, HOXB1, HPS1, HS3ST1, HS6ST1, HSPBP1, HTR7P1, IFNA16, IFNA5, IFT27, IGLV6-57, IL12RB1, IL23A, ISOC2, ITSN1, KCNE2, KCNJ5, KCNMA1,
KCNV2, KERA, KIAA0753, KIAA1654, KIF15, KIZ, KLHDC10, KLHL25, LILRP2, LIPA, LOC100131298, LOC100287590, LOC57399, LOC729164, LOXL3, LRRC3, LYRM1, LZTFL1, MAGIX, MAP2K7, MAPK4, MAPK8IP1, MAU2, MC2R, MED16,
MGAT1, MICOS10P1, MRNIP, MRPS22, MRTFB, MTIF2, MTTP, MUC7, NBR2, NCAPH2, NCBP1, NCF1C, NCK1, NCOR2, NDOR1, NONO, NOSIP, NOX3, NSA2, OGDHL, ONECUT1, OR7E14P, PAAF1, PATZ1, PAX1,
PAX3, PCDHGA11, PCDHGA3, PCIF1, PCYT2, PDC, PDE5A, PIAS2, PIK3R2, PITPNB, PKMYT1, PKNOX2, PLCXD1, PPARA, PPIE, PRPF40A, PSMC3IP, PSMD6, PTAFR, PTP4A1, PTPRG, RAB3A, RACK1, RANBP1, RAPSN,
RARA, RARG, RBBP9, RFX1, RNASEH2A, RNF7, RPA4, RPL24, RPL27, RPL35A, RPL41, RPL6, RPL7A, RPS10, RPS13, RPS14P3, RPS18, RPS27A, RPS4X, RXRB, SALL1, SARDH, SATB1, SCML1, SCNM1,
SCNN1A, SDC1, SEL1L, SF3A2, SF3A3, SHH, SHMT1, SIGLEC8, SIRT5, SLC25A42, SLC2A8, SLC35E1, SMARCB1, SNAPC3, SNHG20, SNX1, SPATA6, SPI1, SRSF1, ST7, ST8SIA1, STXBP1, TBC1D22B, TEX12, TIAM2,
TLX3, TMED7, TMEM94, TOP3B, TREX2, TRIM26, TRMT9B, TTC21B, TTPAL, UBE2V2, ULBP1, USP32, USP53, VNN3P, XPNPEP3, ZBED1, ZCCHC14, ZNF148, ZNF33B, ZNF446, ZNF550, ZNF589, ZNF710, ZNF771, ZNF79

Down-regulated or lower (300):
AAGAB, AAK1, ABI2, ADAM20, ADAM8, ADARB1, ADARB2, ADCY1, ADK, ADPRM, AMD1, ANK2, ANKRD40, ANXA2P3, AOC2, AP2A2, AP3S2, APPL2, AREL1, ARL2BP, ARR3, ASIC1, ASIC4, ASMT, ATAD3A,
ATAD5, ATMIN, ATP6AP2, ATP6V0A2, ATP6V1G2, ATXN1, B3GNT3, BCL2, BCORL1, BICD1, BLM, BMP8A, BORA, BTNL3, C1orf105, C1orf174, C1orf50, CABP2, CAMK2A, CBL, CCDC134, CCDC25, CCDC7, CCDC9, CD47,
CDC37L1, CDK5RAP2, CDKN2A, CEMIP2, CLASP2, CNIH3, CPLX2, CTDSP1, CTSK, CYBC1, DDR1, DDX19A, DDX27, DDX46, DENND4A, DICER1, DLEU2, DLG1, DOCK5, DOCK6, DOP1B, DPF2, DPY19L1, DPY19L1P1, DR1,
DTNB, DYNC1H1, DYNC1LI1, ECM2, EIF3J, ELL2, ELMO3, ENOSF1, ENTPD6, ENTR1, ERG, FAAP100, FAIM2, FAM120A, FAM168A, FGF23, FKBP6, FLCN, FOSL1, FOXJ3, FRMD1, FSTL4, FXR1, GABRB2, GALNT10,
GJD2, GLRX2, GNA13, GPD1L, GPR32, GRIA4, GRIK4, GRIP2, GULP1, HACD3, HIF1AN, HIVEP3, HROB, HSPA12A, IGF2BP3, INSL4, INTS7, IST1, ITPKB, JMJD7, KCNA4, KCNA5, KCNE1, KCNH1, KCTD2,
KCTD20, KIF25-AS1, KIF2A, KIF5B, KLHDC4, KLHL1, KRT23, KRT37, KRT38, LGALS1, LIF, LIMK1, LINC01711, LMBR1L, LOC145678, LOC441601, LPCAT4, LRP8, LRRC14, LRRC37BP1, LRRFIP2, LTBR, MAB21L2, MACROH2A1, MAGEA11,
MAGEC3, MAP4K2, MAP6D1, MBD4, MCM3AP-AS1, MEGF6, MFAP4, MGAT3, MMP8, MON2, MPL, MPP3, MTMR9, NAT9, NEDD4, NFKB2, NHERF4, NIN, NLRP2, NOL9, NPAT, NPLOC4, NPY2R, NRL, NRP1,
NTRK3, NUCLEOLIN, NUP153, NUP205, NUP85, NXPH3, OCRL, OPRD1, OPRM1, OSBPL10, PAK2, PAK4, PAM, PARD3, PAX5, PCBP3, PEX1, PHLPP2, PHOX2A, PIGC, PIK3R1, PIP4K2A, PKP1, PLEKHF1, PMS1,
POLA1, POLE, POLR2A, POMP, PPP1R8, PRKRA, PSMA1, PTCD2, PTPN9, PTPRM, PUM3, PYCR1, PYCR3, QPRT, R3HDM4, RAB11FIP5, RASA3, RBM34, RGS10, RGS20, RHBDF1, RNH1, RUFY3, SART3, SBNO1,
SCN1B, SCN3A, SEC61A2, SEPTIN2, SERPINB6, SETD4, SFT2D2, SH3TC2, SIRAL2, SLC14A2, SLC25A13, SLC44A1, SLC49A3, SLC4A7, SLC66A1, SLC66A3, SLC6A15, SLC7A6, SOCS3, SPART, SPG21, SPHK1, SQSTM1, SSH1, ST7L,
STAG2, STEAP1B, STK38, STX2, SYN3, TBCCD1, TBL1XR1, TCP10L3, TEP1, TFRC, THRA, THUMPD2, TINF2, TJP2, TLK1, TMEM238L, TMEM39A, TMEM50A, TMPRSS5, TRD, TRIB1, TRIM9, TRMT1, TSR2, TTYH1,
TUBA1B, TUBGCP4, UBR4, UBR5, UBXN4, USP24, USP34, VDAC2, VEGFC, WARS2, WASHC3, XPO4, YEATS2, ZBP1, ZBTB7A, ZCCHC8, ZDHHC7, ZEB2, ZMYND11, ZNF212, ZNF266, ZNF3, ZNF358, ZNF484, ZNF783
